# LJP007 HA1E 24H-sutent-3.33

Organism: Homo sapiens
Source: Enrichr library LINCS L1000 Chem Pert
Set type: genes differentially expressed after treatment with a drug or compound
Resource: https://clue.io/

Up-regulated or higher (44):
- KRT18 (keratin 18)
- TRAM2 (translocation associated membrane protein 2)
- HERPUD1 (homocysteine inducible ER protein with ubiquitin like domain 1)
- TACC2 (transforming acidic coiled-coil containing protein 2)
- MMP7 (matrix metallopeptidase 7)
- NEDD9 (neural precursor cell expressed, developmentally down-regulated 9)
- SULF1 (sulfatase 1)
- AKR1C2 (aldo-keto reductase family 1 member C2)
- AREG (amphiregulin)
- PHGDH (phosphoglycerate dehydrogenase)
- SCNN1A (sodium channel epithelial 1 subunit alpha)
- FBLN1 (fibulin 1)
- MXRA5 (matrix remodeling associated 5)
- TCFL5 (transcription factor like 5)
- SPRED2 (sprouty related EVH1 domain containing 2)
- EPAS1 (endothelial PAS domain protein 1)
- NEBL (nebulette)
- PDE4B (phosphodiesterase 4B)
- TBX2 (T-box transcription factor 2)
- TPD52 (tumor protein D52)
- IRS2 (insulin receptor substrate 2)
- EGF (epidermal growth factor)
- TESK1 (testis associated actin remodelling kinase 1)
- LIMCH1 (LIM and calponin homology domains 1)
- RTN2 (reticulon 2)
- ARL4A (ARF like GTPase 4A)
- GCH1 (GTP cyclohydrolase 1)
- PIR (pirin)
- NQO2 (N-ribosyldihydronicotinamide:quinone dehydrogenase 2)
- ABCG2 (ATP binding cassette subfamily G member 2 (JR blood group))
- GARRE1 (granule associated Rac and RHOG effector 1)
- AKR1C1 (aldo-keto reductase family 1 member C1)
- HPGD (15-hydroxyprostaglandin dehydrogenase)
- SLC7A11 (solute carrier family 7 member 11)
- L1CAM (L1 cell adhesion molecule)
- GCLC (glutamate-cysteine ligase catalytic subunit)
- CNN1 (calponin 1)
- PELI1 (pellino E3 ubiquitin protein ligase 1)
- HOXB6 (homeobox B6)
- COL5A2 (collagen type V alpha 2 chain)
- SIK1 (salt inducible kinase 1)
- AZGP1 (alpha-2-glycoprotein 1, zinc-binding)
- G6PD (glucose-6-phosphate dehydrogenase)
- DUSP2 (dual specificity phosphatase 2)

Down-regulated or lower (56):
AK4, ANXA5, ATP6V0E1, BNIP3, CDH11, CDKN2A, CELF2, DAPK1, DDX3Y, DNAJB6, DPYSL2, EIF1AY, EIF5A, EMP3, ENO1, EPHA3, FABP5, FAM162A, FHL1, GGH, GLIPR1, GTPBP8, IGFBP5, KRT16, KRT23,
KRT6A, KRT6B, LEPR, MACF1, MXRA7, NAV3, NPC2, NRN1, NTRK2, PKIA, PLAGL1, PLOD2, POLR2L, PRDX4, PSPH, RPS4Y1, S100A2, SDC2, SERPINB2, SERPINE2, SFRP1, SLC2A1, SLC39A14, SOX9, SRPX,
STC2, TGFBI, UAP1, UGCG, ZBTB38, ZNF274
